Set: MAT2A
Species: Homo sapiens
Database: Harmonizome dataset CM4AI KOLF21J CRISPRi Gene Perturbation Atlas
Description: methionine adenosyltransferase II, alpha. The protein encoded by this gene catalyzes the production of S-adenosylmethionine (AdoMet) from methionine and ATP. AdoMet is the key methyl donor in cellular processes. [provided by RefSeq, Jun 2011] (NCBI Entrez Gene Database, 4144)
Set type: gene perturbation
Association: gene-gene perturbation associations by differential expression of gene A following perturbation of gene B
Measurement: gene expression by RNA-seq

Increased expression (196):
SPON2, HGF, PCDHB1, FABP1, NXPH3, NANOS3, CYP2E1, OR8A1, GPR52, CHRND, XPNPEP2, TSSK4, ARHGDIB, HBA2, LBHD1, ISM2, PCDHA7, PRB4, UPB1, SLC25A41, ADH6, ACOT12, IL2RB, DLX4, OR7A17,
ZNF324B, SPNS2, B3GALT2, RAPSN, TRPV6, PECAM1, SHCBP1L, OLFM4, NFAM1, ST6GALNAC1, LRRC53, OR2AG1, TUBA3E, MSX1, TBC1D3L, PLN, ADPRHL1, C3AR1, PCDHGA9, ELFN2, ERVW-1, PHF24, H1-6, ANGPTL8, MYOCOS,
TCIM, FYB2, TMA7B, CIMAP1B, ANKRD42-DT, ADAMTSL4-AS2, ABCC11, SRPK3, CXCL14, SIM2, TLR3, PGC, MIA, MYOT, SLC12A3, CLDN23, VCX3B, FAM131C, LRRC73, PNPLA1, NPIPB8, DLK2, ABCA8, DOK7, FOXC2,
OR56B2, APBB1IP, TG, ANKRD53, CLEC9A, HS3ST6, PLA2G4E, SCNN1B, TMEM150B, RGS4, ACSM4, BATF2, MC5R, ARL13A, UTS2B, HCRT, PAGE4, MEFV, SLC6A13, KCNF1, SLC22A24, P2RX2, SLC52A1, SCML4, CDHR5,
CPSF4L, CHRNA2, KCNJ15, RBBP8NL, SLC22A7, GREM2, GREM1, PPP1R3G, PPP1R3A, FAIM2, PF4V1, POU4F1, UBASH3A, CEACAM21, GOLGA8N, LEP, GOLGA8R, TAS2R3, OR52N5, CHST5, SLX1A, LRRC31, TEX35, TGM2, OR13G1,
SYTL5, PSMA8, LDLRAD2, RFX4, C1QTNF12, ZNF576, MXRA7, MITF, CUL2, UGDH, PIPOX, HSPA5, IRF9, NECTIN4, ZNF8, GNB5, RPS16, CALR, STEEP1, RFC1, PDIA3, ERF, PNMA8B, SLC7A14, RHCE,
ARHGAP30, CD70, ACOX2, CKM, SHD, SH3RF2, MRPS30, PUS3, AGGF1, F10, CPNE2, IL1R1, MGST2, AIDA, DYNLT3, MAGIX, CYP27B1, BCAS3, DPYSL5, ABHD18, JMJD6, CHCHD6, STT3A, ZNF251, RTF2,
WDCP, FTH1, NAB2, TTC39B, ASPHD2, ZNF311, HSP90B1, NUCB2, IFT54, RAE1, APBB2, DIRAS1, RHOXF1, ZCCHC7, SOX7, SLC25A13, GTF2E2, MANF, IRF6, COXFA4, PHYHD1

Decreased expression (104):
MUC19, AGBL1, NBPF8, SHC4, C1orf116, TMEM31, PROKR2, HYAL3, PTX3, TNNI1, NHLRC4, PLA2G4B, ZNF575, LTBP2, KCNH3, SMPX, HAS1, LOXL4, SPAG6, RASA4B, PGAM2, NTRK1, TMPRSS11F, PDE6A, SH2D7,
NTRK2, PLB1, CLIC5, RGCC, OTOA, F11, TRIM50, SMIM41, CLEC4A, S100A14, DUSP2, SLC13A5, SIRPA, ACTN1, JAKMIP1, DDOST, FBXL5, TMCC2, HLA-DOA, TLE2, SPDYE21, KLHDC10, MTHFD2, FUS, PSMB7,
ROR2, GLRA1, SLC25A48, SHANK3, BTBD7, FHIP2A, MARCHF9, RAB23, CPSF2, U2AF2, AGO3, HBS1L, PPP2R5B, TTC21A, JPH2, ADRA1D, G6PD, POLR2A, ARF3, PLIN3, H3C1, MFSD6L, CAPN1, ZDHHC12, UBTF,
SYNJ2BP, GNL3, ZNG1F, ZMAT4, MGRN1, MAGOHB, FAM133B, ZNF431, MTIF3, ELAPOR1, METTL24, B9D2, ARHGAP40, NLRC4, BAZ1A, SNX4, SCAF8, LAT2, OR2F1, CUEDC1, TPX2, POLE, BBS2, SLC67A2, LRRC8D,
TMEM185B, SYT1, ELK1, PRKN
